Set: EPHB4
Species: Homo sapiens
Database: Enrichr library LINCS L1000 CRISPR KO Consensus Sigs
Set type: genes differentially expressed after knockdown, knockout, mutation or overexpression of the named gene
Resource: https://maayanlab.cloud/sigcom-lincs/#/Download

Up-regulated or higher (247):
YME1L1, G3BP1, MYO1B, VCAM1, CXCL5, IFI27, DUSP6, ZEB2, PRAME, FN1, TNFRSF10B, MTPAP, NR4A2, ADGRL2, RCAN2, ADAMTS5, HLA-DRB1, MAN1A1, TASOR2, KLHL24, NKX3-1, TIPARP, CXCL11, JUP, PTER,
F12, NQO1, COMT, SPRR2B, TMEM45A, EPS8, PARD3, SGCB, DUSP2, KRT6B, C3AR1, WDR37, GPX2, AMBP, SCML1, GAPDH, DEFB1, COL11A1, APOB, CYB5A, ZNF91, UPF2, SNAI2, ATP5F1C, HMOX1,
GOLT1B, CCN3, DHRS2, FYB1, COL6A3, COXFA4L2, NPTN, TGFBI, JAG1, KRT5, LRRC17, PRPF18, ENC1, SPATA20, MOCOS, PLCB1, NUCB2, ANGPT1, NVL, LOX, MBNL2, SH3GLB1, CSF1R, CST6, MAL,
PTX3, RPP38, TYRP1, KRT6A, SMAD1, IL1B, ALB, S100A7, KLK6, GDI2, PLAT, CD163, KRT17, TOX3, STEAP1, SERPINB4, AGO3, GPX7, CFB, KRT16, HLA-DRA, AKR1C1, PLN, C1QA, TNS3,
NGRN, GALNT14, ADGRE5, DNAJC3, CDC123, HSPA6, HSPA1A, PFN2, TSPAN8, AQP3, FOSL2, NID2, KLF2, CLGN, ANKRD10, CCL20, RIPOR2, SERPINA1, GSK3B, HNMT, PDGFD, LTF, SOX11, ABCC2, LYPD1,
DCLRE1C, USP6NL, CXCL3, DSP, ARHGAP12, SMURF2, APOH, EMP1, KRT14, CX3CR1, REEP5, KHDRBS3, SPRR1B, FAM171A1, LPAR6, S100A8, PTPRG, ADH5, TXNDC9, CD74, PIK3R1, REG1A, JUNB, EREG, PRTN3,
ELAVL4, CXCL1, BMI1, CALML5, MMP11, LGALS3BP, CCNB1IP1, CYBB, APOA2, TLE1, ARPP19, MFSD1, NOTCH3, FNDC3B, CSTA, TRIM29, MSRB2, LYZ, CXCL8, BAG2, IDI1, C3, PLOD2, CREG1, CCDC6,
KLF9, FA2H, SLC5A6, SELENOP, TCTA, ATF7IP, PFKP, IFNGR1, MBP, GTF2IRD1, SFN, PIGP, AKR1C2, MMP1, TLR4, SAT1, MMP14, NR1D2, CALML3, C5AR1, SCARB2, SPRR3, RCN2, KIN, RGS4,
TSC22D1, TM4SF1, ITIH2, NCOA4, TF, WT1, CD14, DNAJB1, AHSG, SERPINB2, IL6ST, SERPINB3, FGG, ROBO1, SERPINF1, RIN2, NOP56, PPFIBP1, NCAM1, MAP4K4, KYNU, AIM2, ADAM10, LOXL2, LY6D,
GASK1B, CLEC7A, DNAJA3, S100A9, HTRA1, VGLL4, TTC9, ALDH3A2, CXCL10, AKR1B10, G6PD, S100A2, ALDH3A1, MAFB, CXADR, MORC4, CLPX, AREG, FGB, PI3, SEMA4C, KDM5A

Down-regulated or lower (244):
SCUBE2, SLC34A2, IGF2BP3, CRISP3, GEM, RAB11A, RRM2, CHRDL1, CDKN1B, CHMP2A, NDUFA5, COX16, CISH, LSM4, CCNB2, SFTPD, SERPINE2, SCGB1D2, RAI14, SELP, RTN2, YKT6, ZBED2, MAMLD1, PAPSS2,
CD320, RBM34, P3H2, LPL, CELSR2, ST6GALNAC2, LUC7L2, ELOVL5, GAS6, LPIN2, CDCA4, RLN2, EHD2, MET, PLTP, LAMP5, LY6E, MAN1C1, BATF3, MDFIC, MT1HL1, PITPNA, IGFBP5, GALNT11, ELN,
TAPBP, PAFAH1B1, TKTL1, SUB1, ITM2A, DTL, ASH2L, TYMS, DMBT1, AHCYL2, PTHLH, PNMA8A, ACOT7, MBOAT7, RBBP8, COG2, EIF1AY, EFHD1, SDC4, CSF2RB, PSMC3, ANXA3, ADD3, PMM2, ADA2,
CCP110, ARHGEF10, NKX2-1, RPS6KA5, UGDH, DLX2, CAPZA2, ARMCX2, RAMP3, RGCC, MYB, TOR1A, GREB1, DEPTOR, ARF5, SCAND1, SPAG5, GRAMD1C, CLC, AOC3, FLOT2, CD48, NLRP2, SCD, COTL1,
F3, ZFP36L1, PODXL, TNNT1, UBE2H, RBX1, HIGD1A, CLIC3, CAV2, NINJ2, ATP2A3, NPY1R, RPA3, ICMT, CYBA, CCL21, G0S2, TTC39A, AOC1, FAM107A, NRCAM, CXCL12, KIF15, AGR2, MYH10,
ARL6IP1, ANP32E, PKIA, KLF11, PLCB3, EEF1A2, LGALS1, BNIP3L, GUSB, RPS6KA1, SRI, SIPA1L1, ZDHHC11, EFEMP1, NADK, AQP1, AKR7A2, CPM, FGFR3, DCAF10, BPGM, CAV1, PTTG1, FBLN5, ZNF185,
CLU, BMP6, FABP4, LPCAT1, MGLL, FBXW2, C4BPA, ESR1, ACKR1, ID1, ID4, PENK, MYBL1, PON2, TACC1, KIF11, APOD, PCGF2, CAPG, ORC1, SLC6A8, RAB22A, TNPO3, RRS1, SFRP4,
MELK, PKP4, GSTM3, HNRNPA3, PLPBP, CDK19, VTCN1, LETM1, HLA-DOB, IFITM1, S100A6, RASGRP1, RXRA, FBP1, GNAQ, NRIP3, FBN2, MBOAT2, SFRP1, INSIG1, DUSP5, LMNB2, PUS7, SIRT3, TFF1,
NIPSNAP2, VDAC1, ASRGL1, CRELD2, VWF, NR3C1, SFTPC, IMPA2, PRKAR2B, ZBTB18, CIAPIN1, TFF3, FBLN2, TOB1, CD58, TAL1, RPS6KA2, CFH, PADI2, IGF1, TUBB6, TST, AKR7A3, LEFTY1, SLC1A1,
SLC7A8, DESI2, PAXIP1, WFS1, CKB, GINS2, CNR1, CILP, CA11, KLHDC10, ISOC1, C7, PGBD5, PIP5K1B, MGP, SRGN, NXN, CALB1, PTP4A2
